Set: Econazole-43 mg/kg in Corn Oil-Rat-Liver-5d
Species: Rattus norvegicus
Database: Enrichr library DrugMatrix
Set type: genes differentially expressed in rat or human cells and tissues after a compound
Resource: https://ntp.niehs.nih.gov/drugmatrix/

Up-regulated or higher (294):
Fbxo9 Slpi Cyp2c6 Ca3 Cyp2e1 Mag Cyp2a2 Lsr Pc Nrep Higd2a Urah Ghdc Atp5po Ndufb7 SULT1C1 CES5 Gpha2 Eif2s2 Grhpr Hcfc1r1 Aox1 Ccs Tpsb2 Prdx1
Bckdhb Dnajc3 Gamt Hexa C9 Selenbp1 Slc10a1 Calm2 Acat1 Tnf Pgap6 Mrps33 Grpel1 Mrps5 Rps10 Ndufa10l1 St3gal6 Srsf11 Nptxr Popdc2 Pon1 Abtb2 Glod5 Bsg Eef1b2
Ephx1 Nupr1 Cox14 Mrpl15 Nipsnap3a Nme1 Echs1 Trap1 Ywhag Ebpl Pip5k1c Psmb7 Park7 Cpt1a Psmc1 Sod1 Adh1c Atp5mf Glyatl2 Lage3 Spp2 Proc Sdc2 Mrpl41 Dpys
Tmem256 Rnaset2 Pnp Cstb Psma6 Gadd45gip1 Ang Leng9 Cyp3a18 Serpina3m Ethe1 Luc7l2 Psmb10 Arf5 Phpt1 Ndufb5 Mat1a Npc2 Mrpl17 Hsd17b2 Mgat3 Banf1 Chrna1 Gtf2h5 Cpb2
Gatad2b Alb Commd5 Chst10 Ptgr1 Rpl10a Psme3ip1 Fmc1 Pfkfb1 Asic3 Amacr Nit1 Ugp2 Ndufb8 Tmem176a Aadac Bri3 Pabir1 Katnbl1 Tacr1 Mgst1 Churc1 Tmem205 Mrpl53 Pcmtd2
Spon2 Sfr1 Herpud1 Psmd6 Slc37a4 P2rx2 Stmp1 Slc22a1 Cops9 Cr1l C3 Pfdn5 Ca5a Sec31a Cyp3a23-3a1 Tst Haao Rrp7a Apoc1 Fkbp11 Ddc Psmd4 Rab11a Gchfr Pbld1
Gsta3 Cdip1 Naxd RGD1564906 Cfi Serping1 Cd3d Timm13 Rps3a Fabp7 Asgr2 Tln2 Thnsl2 Khk Fmo1 Ndufs7 Txndc15 Mrpl43 Sdhb Mif Gsta2 Acox2 Ndufs2 Jade1 Rps15
Dhrs1 Mrps16 S100b Kmt2b Kcnt1 Cdo1 Cyb5a Ppm1f Anapc2 Ccng1 Rpl18 Psmc4 Sdf2l1 Rps8 Abcb11 Pnrc2 Vps51 C4bpb Icam1 Dapk1 Naxe Kcna2 Pklr Perp RGD1561181
Rnls Clic2 Araf Clu Pccb Tram1 Baat Sec11a Nipsnap1 Fkbp1a Pxmp2 Mrps35 Hprt1 Dmac1 Lamtor2 Nme2 Rpl39 Psme1 Bola1 Mrps24 Sert1 Ssna1 Gne Slc7a7 Ldhd
Ttc1 Rcl1 Fth1 Rbp1 Tpt1 Micos10 Ndufb11 Fmo5 Adra1b Ibsp Serpina3n Cmc1 Rps17 Tbca Gdf15 Rps6 Gch1 Atp5f1c Cyp1a2 Rab29 Psma5 Kdelr1 Ufsp2 Hacl1 Sparc
Polr2i Txn1 Cyp2c11 Rpl32 Hrg Vps33b Hmga2 Plau Ptgis Taldo1 Rai14 Trappc6a Apoe Wfdc2 Dnase1l3 Uxt Vps29 Nme3 Capn15 Mbl1 Smad5 Manf Ube2b Sult1e1 Ptpn7
Rnd2 Arg1 Psma4 Eif3h Mgmt Mcee Cela1 Apoa1 Ubl4a Gorasp1 Psmb3 Tceal9 Atp5pb Decr1 Jagn1 Capn9 Emc3 Pfdn1 Bet1

Down-regulated or lower (306):
A2m, Abhd8, Abi1, Acaa1b, Acaa2, Acadm, Acads, Acly, Acox1, Acp2, Acsl1, Acss2, Acta2, Acy1, Adamts1, Adipor2, Adprs, Agpat2, Ahcy, Akr1c14, Akr1d1, Alas2, Aldh3a2, Aldh6a1, Ammecr1l,
Ankrd13c, Apcs, Apoa2, Apoa5, Arhgef19, Tat, Atf3, Atp13a1, Atp1b1, Atp5mc1, Atp5mc2, Atp5mc3, Atp6ap2, Azgp1, Bmal1, Bnip3l, Btg2, C10h5orf15, C1qa, C1qb, C1qc, C4bpa, Cavin3, Cbs, Ccl6,
Cd302, Cd36, Cd74, Cdc50a, Cdh1, Cdv3l1, Ceacam1, Chpt1, Cib2, Cisd1, Clp1, Clpx, Cmbl, Cmpk1, Comt, Cox5a, Cp, Cpa1, Cpq, Cpt2, Crat, Crem, Crot, Csad, Csde1,
Csrp1, Cth, Ctsc, Ctss, Cxcl12, Cycs, Cyp2c22, Cyp51, Cyp7a1, Dab2ip, Depp1, Dexi, Dgat2, Dmgdh, Dstn, Dusp2, Dynlt3, Ebp, Ehhadh, Eif4g2, Eif5, Ephx2, Fabp1, Fads1, Fasn,
Fbp1, Fbxw5, Fdft1, Fetub, Ftcd, G0s2, G3bp2, G6pc1, Gars1, Gbe1, Gc, Gck, Gclc, Gjb1, Glul, Gnmt, Gstm1, Gstt3, Gusb, H1f0, Hadh, Hadhb, Helz2, Hhex, Hibadh,
Hmgcr, Hmgcs1, Hmgn1, Hnrnpm, Hp, Hsd17b6, HSD3B, Hspa5, Hspa8, Hspb8, Hspe1, Hspg2, Idi1, Ier2, Insig2, Irf7, Itih3, Itih4, Itpa, Kctd6, Kynu, Lamp2, Lcat, Ldha, Ldhal1,
Lgals8, LOC120101643, LOC302085, Lrp1, Lypla1, Macrod1, Mal2, Maob, Map2k5, Map4k3, Marchf6, Mfsd2a, Mgat4b, Mpc1, Mrfap1, Mrps9, Msmo1, Mtarc1, Mtarc2, Mtch2, Mvd, Mvk, Mxd4, Napa, Ndufa3,
Nfe2l2, Nlgn2, Nnt, Nr1h3, Nr1h4, Nsdhl, Nsmaf, Nt5e, Nudt4, Oas1k, Optn, Orm1, Osgin1, Otc, P4hb, Pah, Papss2, Pcbp1, Pck1, Pdia3, Pdia4, Pecr, Pgk1, Pgrmc1, Pgrmc2,
Phb2, Phlda3, Pigr, Pkdcc, Plac8, Plpp3, Pmvk, Pnpla2, Pnrc1, Ppa1, Ppm1b, Ppp1cb, Ppp1r3c, Prg2, Prlr, Prodh1, Prodh2, Prph, Psma2, Psme4, Pts, Pttg1ip, Pxmp4, Qprt, Rack1,
Rad23b, Rarres2, Rbm8a, Reep6, Retreg1, RGD1565157, Rida, Rnf130, Rnf8, Rpl12, Rpl23, Rps19, Rps20, Rpsa, RT1-Da, S100a9, Samm50, Sar1b, Sc5d, Scarb1, Secisbp2l, Selenof, Selenop, Sephs2, Serf2,
Serp1, Serpina11, Serpina3c, Serpind1, Sigmar1, Slc16a1, Slc25a10, Slc25a25, Slc25a3, Slc25a30, Slc27a2, Slc34a2, Slc38a2, Slc6a13, Smpd1, Snx5, Sptbn1, Srd5a1, Ssr3, Stac3, Stt3b, Suclg1, Sult1a1, Sult2a1, Sumo3,
Swi5, Sypl1, Tcp1, Tfrc, Tgoln2, Tm9sf2, Tmed2, Tmed7, Tmed9, Tmem14c, Tmem150a, Tmem97, Tollip, Tprg1l, Tsen34, Tsku, Tubb4b, Uba2, Ubl3, Ugt2b15, Upb1, Uqcrc2, Uso1, Vdac2, Vkorc1,
Vtn, Wbp1l, Xpo7, Zc3h15-ps3, Zfp354a, Zfp36l1
